Organism: Mus musculus
Source: Enrichr library RummaGEO DrugPerturbations 2025
Set type: genes differentially expressed after treatment with a drug or compound
Resource: https://rummageo.com/

Up-regulated or higher (974):
Kifc3, Zc4h2, Emc3, Anxa13, Apba1, Tmem25, 6430548M08Rik, Decr1, Acot12, Hsbp1, Rsu1, Lima1, Pacs2, Rnf180, Pde4d, Lipa, Hnf1a, Shpk, Igf1, Mical2, Tex264, Parp12, Adam10, Nagk, Ulk2,
Tmod2, Uchl1, Fam3c, Sall1, Myadm, Plpp1, Atraid, F8, Cdc16, Timp2, Cacna1b, Vps41, Rxfp3, Snn, Ccng1, Gprin3, Zfp239, Ppm1h, Shc2, Wwp2, Slc12a6, Fnta, Bcl11b, Dnajc10, C1qtnf1,
Echs1, Ski, Gse1, Tspyl4, Dio1, Cdhr1, Nebl, Armcx3, Drc1, Usp25, Pccb, Tpm4, Kidins220, Rnase4, Ssbp2, Pnp, Grin2d, Sox6, Fgd4, Fto, Parp9, Homez, Adgrl1, Mmp11, Bcap31,
Wls, Rab3il1, Slc71a2, Kcnj2, Adamts12, Atp13a2, Adamts2, Hint3, Ankrd55, Vcl, Pcca, Lrrc56, Serpine2, Alb, Syt13, Lamtor3, Slc35a5, Dctn2, Mmp14, Pawr, Inpp5d, Ei24, Pde8a, Mylk, Fstl1,
Sfxn3, Rnf103, Vnn1, Tnks, Bloc1s3, Cpeb3, Smoc2, Ercc5, Reck, Clstn1, Armcx1, Trim62, Pcdhb15, Bphl, Bicc1, Ubxn4, Zfp865, Gab1, Ptgr1, Zmat1, Bcl9l, Rbms3, Sparcl1, Hspb8, Aamdc,
Onecut2, Zfp128, Slc17a4, Rcn1, Pf4, Snx4, Tmem150a, Tbc1d9b, Dctn6, Sgpp2, Cyb5r3, Arhgap33, Mims2, Rnd3, Smad9, Gprasp3, Pcdha9, Foxd1, Ces5a, Col5a2, Susd6, Gipc1, Tep1, Timp3, Abhd4,
Chpt1, Adcy9, Vwa8, Ldb3, Rgs10, Slc9d1, Casp7, Mtmr6, Apob, Atp6v0d1, Acad11, Igsf3, Atrnl1, Ly9, Itgb5, Ccdc80, Natd1, Il6st, Aplp1, S100g, Clec5a, Foxf1, Tbx2, Nedd4, Acadsb,
Slc49a4, Vtn, Pcdhac2, Ncam1, Smpd1, Atoh8, Ext1, Lactb2, Wnt4, Wrn, Lmo7, Phkb, Fads3, Ldhb, Wdpcp, Nfatc1, Epdr1, Slc17a1, Mtap, Sytl2, Ccdc190, Dnajc22, Cideb, Mrm1, Ano3,
Ehd2, Parva, Dstn, Pde10a, Il17rc, Aff1, Abca2, Tuft1, Sulf2, Plcxd3, Gmds, Morf4l1, Synpo2, Rbl2, Tmem44, Tshz2, Dipk2a, Slc9a1, Arhgef19, Lamtor1, Wdr13, Frs2, DEFB130B, Capzb, Calhm5,
Gpd1l, Aldh4a1, Snrk, Pld1, Ccpg1, Gjb4, Bace1, ZNF324, Fam168a, Snapin, Nynrin, Foxq1, Wdr7, Lctl, Bche, Kmt2e, Cln6, Igf2, Ccdc152, Chfr, Lxn, Nkain2, St3gal2, Pik3r1, Tusc3,
Rnf170, Ak1, Rhob, Itfg1, Slc31a2, Kazald1, Slc12a7, Sgsm1, Nts, Fbxo9, Ldlrad4, Irgq, Large1, Cltb, Iqank1, Tagln2, Cox20, Tmem43, Abcc6, Dusp13a, Cep15, Robo3, Akap13, Spon2, Gp1bb,
Slc2a5, Abcd1, Myo7b, Smim7, Gna15, Zfp28, Rbp1, Adgrl3, Leng9, Pskh1, Lrrd1, Saa4, Srpx2, Pafah2, Rnf157, Col4a2, Vps13d, Pgghg, Trim2, Ibsp, Nostrin, Snap29, Wfdc1, Aktip, Chsy3,
Nfix, Ihh, Afap1, Clstn3, Draxin, Ist1, Abcg5, Hmcn1, Nr2f2, Pygb, Elmo1, Zmiz1, Igfbp7, Sbk1, Cdh9, Pik3r3, Slc36a4, Ssbp3, Csrp1, Mpc1, Tpm1, Asb1, Ngly1, Antxr1, Myh11,
Kcne2, Msrb3, Cnn1, Galnt2, Prkar1a, Arb2a, Gnao1, Gfra1, Aldob, Atp8b2, Notum, Sult1a1, Arpc5, Tmtc4, Klhdc8a, Cald1, Heph, Slc16a5, Zfp821, Pgrmc1, Etfa, Tmod3, Afm, Cd24a, Mtus1,
Atl3, Apobr, Cd80, Eef2k, Ypel1, Entrep1, Prrx2, Bahcc1, Exoc4, Hps5, Efnb1, Slc24a3, Slc16a10, Marcks, Ttyh2, Bmf, Clstn2, Unc45a, Stx12, St6gal1, Mustn1, Cacna2d1, Slc22a14, Ids, Gde1,
Zfta, Apbb1, Cmpk1, Cgrrf1, Sec22a, Gucy2c, Cd99l2, Slc26a2, Cdh11, Inka2, Dok4, Tfr2, Calml4, Nrep, Fbxo25, Micall1, Myo6, Lonp2, Svbp, Mdp1, Dpysl3, Gata2, Klc1, Pcyox1l, Zbtb47,
Nacad, Fzd6, Zbtb8a, Dtnbp1, B4galt1, Trp53inp2, Pcdhb14, Prrg1, Cables1, Cimap1c, Cyb5a, Actg2, Agmo, Meox1, Pfkfb2, Birc2, Cdon, Sspn, Setbp1, Dync1h1, Ahnak2, Ccdc91, Palld, Eeig2, Cdh5,
Rp1, Crppa, Gabarapl2, Spata2l, Fam174a, Rab38, Hectd3, Ace2, Map1lc3b, Nuggc, Id2, Ptger4, Kctd1, Arl6ip5, Slc2a13, Cd109, Nkg7, Wnt2, Kat6b, Cbr4, Thbs1, Cpeb1, Lamc1, Robo2, Tsnax,
Dglucy, Adk, Zfp784, Lhx1, Enah, Plac8, Slc24a2, Cela1, Dennd4b, Smim40, Pxk, Htr1b, Gclc, Tet3, Parp14, Akr1a1, Man2c1, Armcx2, Dpt, Arhgap10, LTO1, Ophn1, Abca13, Rgs4, Evl,
Vps4a, Def6, Slc7a7, Sh3bgrl, Rusf1, Ucp3, Mcam, Dnpep, Orm1, Lgr4, Col4a1, Pdgfrb, Ambp, Tigd5, Mppe1, Cib1, Ilk, Pwwp3b, Tigd2, Dio3, Stat6, Csrp2, Habp2, Tspan17, Twist2,
Rspry1, Cytl1, Maf, Tuba1a, Ccdc28b, Sema3a, Wdtc1, Fndc10, Dchs2, Ano10, Chmp1a, Adgrg7, Them5, Niban1, Marchf2, Tg, Smim31, Mycbp2, Zfp260, Mmp8, Nudt7, Ccdc177, Bdnf, Nlrx1, Cttn,
Parp3, Sec16b, Grem2, Ccdc71l, Asb13, Vmac, Slc18b1, Abcg8, Raf1, Far1, FTL, Rhou, Rtl3, Rflna, Glipr1, Styxl2, Cotl1, Tmem127, Kctd8, Prdx2, Gxylt2, Gnai2, Galc, Ebf4, Zhx3,
Klhl8, Osgep, Slc25a20, Rnase1, Inhba, Spats2l, Creg1, Nptn, Pbx1, Adamts6, Atp9b, Lrp10, Phlda3, Bbs2, Ppfibp2, Aopep, Clic4, Cd34, Zfp182, Tmem238l, Hdx, Taf9b, H2ac25, Fbxl3, Unc5b,
Megf8, Prdx1, Cdadc1, Id3, C2cd4c, Zzef1, Trp53i11, Tmem220, Fyco1, Stmp1, Lmod1, Myorg, Ttc28, Klhl26, Crhbp, Fkbp15, Bbs9, Dnajc12, Pdgfd, Epb41l1, Cxcl13, Nipa1, Col5a1, Klhl38, Cfap68,
Parm1, Maoa, Col27a1, Laptm4a, Rdh14, Snca, Plaat3, Scn2a, Clcn4, Col12a1, Crim1, Bmper, Maco1, Angpt1, Cyp26b1, Lgals8, Tmem38a, Lyrm2, Frrs1, KIAA1143, Srrm4, Tzmp1, Sgca, Il7, Nxf3,
Tango2, Chn1, Vil1, Pdgfc, Ccdc102a, Sipa1l2, Pigbos1, ZNF362, Bdh2, Tom1, Pls1, Gng12, Tspan6, Mgmt, Tax1bp3, Itga5, Ppcs, Lrrc75b, Sun2, Chmp2b, Siae, Nkain4, Kif13b, Kbtbd7, Lmo4,
Kcna6, Pcyt1a, Dcst1, Stim1, Elmod1, Msra, Myl6, Sdc3, Myl9, Apool, Tmem178, Ikbkg, Cygb, Sparc, Mip, Atp5if1, Clrn3, Dpysl2, Palmd, Tmem126b, Tgfb1i1, Tmem9b, Tulp4, S100a4, Capn3,
Pdpr, Hmx2, Cfap97, Bgn, Agrp, Nedd9, Chp2, Piezo2, Trpm5, Cnpy2, Dmtn, Pts, Bag3, Aass, Tm2d2, Hnf4g, Gper1, Cntln, Rab8a, Evi5l, Abcg2, Gpc6, Nherf4, Vdr, Tcta,
Tspyl1, Creb3, Foxp1, Wdr81, Cd1d1, Mpc2, Neto2, Pkn1, Galnt18, Cplx2, Nacc2, Npr3, Accs, Upk1b, Zc2hc1a, Clip2, Fosl2, Atp11a, Myh9, Acot11, Aga, Fkbp8, Ttc33, Kdm6a, Fbxo8,
Pcdhb2, Osbpl9, Fuca1, Arsb, Tmem59, Crot, Mmp28, Narf, Nek3, Pir, Kank2, Yipf1, Ranbp6, Txndc15, Sema3b, Nxpe4, Maob, Kif26b, Mgam, Dram1, Serpini1, Pdzk1ip1, Mtmr1, Arf4, Nes,
ZNF606, Acta2, Rigi, Cop1, Gna14, Fgfbp3, Epha6, Tlcd5, Ccn4, Tmc3, Hsd17b11, Auts2, Prg4, P2rx6, Lrrc4c, Foxo6, Map7d1, Fhl1, Gdf10, Micu2, Septin5, Cttnbp2, Tmem86a, Fbln5, Mlec,
Anapc10, Clvs2, Lamp1, Smpd2, Slc28a1, Plekhg2, Anxa6, Mrgpre, Pon2, Acta1, Rnf135, Tmem42, Esyt1, Lrrc32, Plcb1, Sirt2, Ptprk, Tmem160, Pipox, Zbtb46, Gpnmb, Crlf1, Terf2ip, Jkamp, Plbd2,
Marveld1, Ttc36, Pierce1, Dbn1, Cavin3, Tfpi, Cln5, Mob3b, Kif7, Ltbp4, Ccdc90b, Gata4, Sncg, Sptlc3, Cdhr5, Chd9, Foxn3, Man2b1, Myh3, Pou4f1, Msx1, Scp2, L3mbtl3, Mtcl2, Slc15a2,
Sft2d3, Nmnat3, Slc41a3, Acox3, Bmp5, Smad6, Gpr61, Atg4a, Plxnb3, Sptssb, Flnb, Mpp1, Trappc3, Dnajb2, Tnrc18, Nlrc4, Impact, Itgb1, Pitx2, Zfp503, Fhl5, Bin3, Acat1, Rhobtb1, St3gal5,
Hspa12a, Fbxl22, Enox2, Tpk1, Anks4b, Ostm1, Cldnd1, Serpinh1, Fbxo32, Cd81, Kmt2c, Cdkl1, Adck1, Ccn5, Glt8d1, Ptk2b, Os9, Il15, Bcas3, Plcd1, Fam25a, Numbl, Slc38a3, Fbxw9, Acadm,
Col3a1, Tln2, Lurap1l, Rnf122, Zpld1, Podxl2, Lsp1, Slc1a3, Sgsh, Stat1, Kat2b, Mxd4, Papss2, Hs3st5, Mid2, Elovl5, Hmgcll1, Ttr, Abhd14b, Cnn3, Osbpl5, Ntn4, Rasl11a, Rpgrip1l, Cpt2,
Rab3d, Borcs5, Gas2, Zhx1, Arhgef12, Plscr3, Cyria, Klhl13, Chrna1, Ctnna1, Mlycd, Prag1, Adamts16, Shisa4, Naxd, Rgs5, Mcee, Tmem106b, Sidt2, Oxr1, Golt1a, Nrp1, Cpped1, Pdzd4, Tmem117,
Commd3, Dda1, Ugp2, Notch2, Ggt7, Tet1, Fmn2, St3gal3, Cyp7a1, Etnppl, Fat1, Rtn4rl1, Jak1, Paqr4, Tm9sf2, Eif4e3, Sema3c, Gamt, Plxna2, Tubb2a, Cd151, Colgalt1, Galk2, Leprot, Pcsk7,
Serinc1, Ptch1, Abracl, Chp1, Pkd2, Tsc22d1, Borcs8, Fermt2, Ankrd46, Btd, Gulp1, Ch25h, Cdx2, Kansl1l, Comt, Galnt10, Shh, Pink1, Foxf2, Erbin, Tns2, Emc8, Bean1, Krt14

Down-regulated or lower (1048):
Tmem156, Tmem158, Ddx27, Frmd4a, Ubl3, Dlx2, Trim8, Fbxo27, Creb5, Ccdc78, Setd5, Cldn9, Trmt10c, Morc4, Selp, Rps6ka2, Arid5a, Rad18, Rpl26, Dgkd, Ccdc85c, Amigo2, Cav2, Dnaaf3, Nmt2,
Lsm12, Dtnb, Slc29a2, Chchd10, Cops3, Ackr3, Slit2, Hspa12b, Soat1, Ccdc150, Npr1, Ttc9, Smndc1, Flnc, Plekhj1, Rbm15, Slc7a11, Tnfsf18, Pgs1, Itprip, Atxn2, Mink1, Pak3, Tigit, Ddah2,
Snrpa1, Srpk1, Prdm8, Mcrip2, Medag, Ppm1j, Usp43, Rpl10a, Lyar, Vit, Smyd5, Dusp5, Npm3, Wars1, Miga1, Fut4, Taf1d, Tmem183a, Ube2t, Oxsr1, Lratd2, Gon7, Trib1, Actr6, Adi1,
Flt4, Padi3, Fam135a, Dusp2, Wnt7b, Mal2, Pcdhgc5, Eef1b2, Rpl28, Sim2, Sbno2, Dpp7, Il1rap, Crlf3, Slk, Cln8, Nsun5, Aup1, Npm1, Kri1, Cdk9, Hey2, Fah, Tor2a, Zfp36l2,
Mccc2, Taf3, Dok1, Dpf2, Asns, Dnaaf5, Adss2, Upf2, Mrps9, Ppan, Pfdn1, Dctd, Klf16, Pltp, Bdkrb2, Rbm33, Dapk2, Cgas, Alkbh2, Gbx1, Parvb, Fstl4, Med12l, Baiap2l1, Mrpl13,
Arf6, Mrps10, Hmces, Thap4, Cdkn2b, Cdk8, Myo3b, Sema4b, Or5au1, Myh10, Nxph3, Sgms2, Tuba8, Vstm5, Eomes, Card9, Cd53, Mettl22, Prokr2, Erfe, Hbegf, Dnttip2, Pdpn, Plb1, Hmga1,
Thbd, Tbc1d1, Siah2, Has3, Slit3, Phlda2, Ciart, Bri3bp, Sh2d5, Pitpnm3, Cdin1, Nsd1, Rpl4, Ccdc3, Rplp2, Pdzrn4, Plac1, Phgdh, Sinhcaf, Crtc2, Liat1, Dagla, Nup54, Pfdn6, Krt39,
Uspl1, Asap2, Aoc2, METTL2A, Naa16, Ehd4, Zfp770, Xtbd1, Tle6, Galnt3, Pprc1, Gemin8, Slc20a2, E2f5, Arpc1b, Spp1, Zfp692, Rabepk, Slc5a11, Strbp, Sox9, Antxr2, Gar1, Eif2s2, Itgb7,
Chct1, Pstpip1, Dock9, Cacng8, Rad23b, Faxc, Slc13a1, Tspyl5, Muc4, Cpne9, Bltp3a, Paip2b, Il4ra, Hs6st2, Gfer, Shmt2, Polr2g, Dnaja3, Nup37, Cacnb2, Adissp, Spo11, Bin1, Tmem51, Pus1,
Tshb, Trmt11, Stk10, Wee1, Zcchc3, Grhl2, Rnf213, Rap2b, Qng1, Gpr85, Trim6, Taf5, Med18, Pcdhgc4, Krt6a, Slc1a5, Arpc5l, Ryr1, Mrpl38, Rps19bp1, Hic1, Gemin2, Rps8, Zc3h8, Rcor2,
Gucy1a2, Trib3, Hal, Nemp1, Entpd3, Stk32c, Mcidas, Plvap, Fmnl2, Nmi, Pcsk6, Hoxa4, Pdcd2, Casd1, Fam184b, Mrpl9, Pcyt1b, Mamld1, Hax1, Bmp7, Fam78b, Cnnm4, Hnrnpdl, Rfc4, Plcl1,
Agap3, Hlf, Ston2, Ripor2, Tdrd1, Cldn12, Spire2, Gckr, Ergic1, Rangrf, Snph, Sbno1, Rgs3, Ceacam16, Katnal2, Prtg, Mnx1, Atf1, Carnmt1, L1cam, Syt6, Rpl23a, Gfra4, Atf7ip2, Nalcn,
Rpl32, Enpp1, Rbpj, Spout1, Rpl8, Ccl27a, Fut1, Thbs3, Kcnj13, Bpifb4, Abcb1b, Rpl3, Tdrp, Wnt10b, Cntn2, Rpl35, Map9, Myc, Arc, Sh3bp1, Sorcs2, Mapk12, Ptpn5, Med13l, Sec24b, Timm9,
Rabl6, Slc41a1, Slc25a33, Rsph9, Ikzf4, Rbm38, Elmo2, Atxn7l2, Psmb6, Asrgl1, Rtn4r, Pstpip2, Hpca, Tamalin, Lman1, F10, Emc9, Rpl6, Suz12, Unc93b1, Ctnna3, B4galt3, Klf2, Pacrg, Ampd2,
Dhtkd1, Adgra2, Prkcsh, Ptprf, Uck1, Spred3, Cldn1, Ncoa3, Rpl35a, Dap3, Zfp608, Smurf1, Spred2, Mgme1, Vwa5b2, Gpc2, Csf2, Ptpn22, Xrcc6, Pdk3, Kcmf1, Rpl30, Arap1, Hhipl2, Hspa5,
Dcdc2a, ZNG1A, Smg7, Aimp1, Tlr5, Prss48, Rictor, Cep43, Entrep3, Rbm48, Mgat4a, Rpl31, Arhgap6, Pcsk4, Cep85, R3hdm1, Ung, Tnk1, Pkhd1l1, Rin1, Ripply3, Bend4, Nop14, Nop56, Rps16,
Rell2, Bcl2l1, Rab15, Rps28, Chrnb1, Tmed5, Dock8, Smim36, Sack1g, Tgfa, Rpl12, Gtpbp10, Sys1, Axin1, Flt3, Kdr, Lamb1, Afg2b, Fam217b, Hdac7, Mtmr7, Doc2b, Lypd6, Magee1, Itprid1,
Cfap298, Myg1, Tex29, Lrig1, Naa25, Col8a1, Itga4, Tnks2, Slc38a1, Nans, Csf3, Agfg2, Dusp9, Socs3, Eps8, Ccbe1, Josd1, Rims3, Cnbp, Alkbh1, Lsmem1, Olfml2b, Pde6b, Rp1l1, Zmynd19,
Sart1, Sema4d, Odc1, Rpl14, Syne4, Ngef, Psat1, Gmpr, Pkd1l1, Insm1, Rps25, Zcrb1, Ccdc57, Cyp19a1, Celf2, Pygo2, Siglec15, Tcf24, Rrp1b, Cers3, Rps18, Xk, Pcgf6, Sgsm2, Nfx1,
Rab20, APOBEC3H, Desi1, Pde3b, Dnah14, Acan, Nop16, Rap1gap, Crls1, Mtcl1, Pim3, Cntfr, Metrn, Tecpr1, Lonp1, Hc, Nsun2, Ankrd45, Fam131a, Tinf2, Fam185a, Dusp7, Mctp2, Tmem201, Trerf1,
Polr2e, Ak2, Rabggtb, Rpsa, Terf1, Flywch2, Brd8, Xkr6, Ngfr, Slc25a13, Klrg2, Scarb1, Pold2, Pcdh9, Tcf7, Add2, Ing5, Piga, Bltp3b, Clcn1, Eya1, Trmt1, Cbx7, Chlsn, Smc5,
Txnrd3, Cd274, Il18rap, Nicol1, Kif5c, Pygm, Zc3h14, Sdad1, Gnl3, Styk1, Spry2, Pcbp2, Bdh1, Dennd11, RNF113A, Socs1, Rbbp8nl, Tmem39a, Zcchc4, Tert, Kcnh1, Stambpl1, Mmd2, Scn5a, Arhgap39,
Psmd4, Fat2, Zfp800, Scyl1, Enthd1, Cpsf4, Gadd45gip1, Tdrd5, St6galnac5, Eda, Sbf1, Dach1, Atf4, Prkrip1, Reep6, Notch1, Cracdl, Prrt4, Ckb, P2rx5, Mgat5, Rmp64, Sox7, Aldh18a1, Sntb1,
Aatk, Gabrb1, Slc16a6, Sox12, Wnk2, Ace, Cxcr3, Btbd3, Hsf4, Hmga2, Qtrt2, Ampd3, Rpl36a, Pals2, B3gnt7, Rab11fip5, Chchd1, Isyna1, Lhx9, Plppr4, Kctd4, Zc3hc1, Nhlrc1, Rps27a, Rpl17,
Cables2, Nrcam, Usp21, Htr2a, Rps15, Myo15a, Alad, Arhgap29, Plau, Mthfd2, Nadk2, Ppif, Psip1, Mrc1, Coq3, Krt18, Kansl2, KIAA0040, Tnfrsf4, Erich2, Ppid, Atp23, Dlgap1, Twist1, Samd12,
Gad2, Egflam, Lgi2, Rnf183, Pax3, Tspan2, Bbs12, Necap1, Gnai1, Rps6, Arhgap32, Mchr1, Wdr74, Sipa1, Fer1l6, Pabpc1, Tmem11, P2ry12, Etv4, Mthfd1l, Tfap4, Itga6, Usp44, Emg1, Acp1,
Cfap45, Sptbn5, Dkk2, Ankdd1b, Akap8, Cfap92, Tnni3, Trmt13, Rps26, Slc7a1, Cars1, Rims1, Rgs16, Nid1, Bloc1s2, Myo5c, Rif1, Ovgp1, Zfp511, VENTX, Zkscan17, Rskr, Rae1, Lif, Lifr, Svopl,
Zbtb48, Efnb2, P3h2, Ptpn2, Klhl32, Fxr2, Unkl, Sfxn5, Zfp513, Erlin1, Ppfia4, Rpl13, Ewsr1, Rims2, Pitx1, Usp6nl, Steap1, Snx9, Wipi2, Caap1, Acsl1, Slc39a8, Lyrm9, Slc6a9, Tmem179,
Patl1, Pfdn4, Eif2b2, Pard6b, Yrdc, Apln, Mapkapk5, Trim46, Itih2, Yy2, Rai14, Nptx1, Nr4a1, Yy1, Ywhag, Rbm25, Rsbn1l, Prss22, Foxn2, Bcar3, Ankrd34a, Nxt1, Mkrn2os, Zc3h15, Qrfp,
Fip1l1, Lsm7, Sema6d, Pced1b, Sema7a, Mri1, Vcpkmt, Rpl36, Sf1, Fibcd1, Prdx5, Cpsf1, Batf3, Poli, Ankle2, Efemp1, Pcdh1, Snapc4, Sh3bp2, Lrrc2, Shb, Kcnk2, Lat2, Tanc2, Lcor,
Rpl24, C1qbp, Rpia, Cct5, Negr1, Enkd1, Artn, Nfxl1, Aqp2, Pi4k2b, Rack1, Gnl1, Bmp2k, Slc22a4, Sstr4, Stoml2, Abraxas1, Bcr, Zic3, Paxbp1, Slc16a3, Ogg1, Tbc1d31, Rsbn1, Ggct,
Suv39h2, Gpsm2, Mms19, Atp4a, Brpf1, Ap1s3, Slc12a9, Slc9a7, Slc35d1, Slc20a1, Mfsd2a, Atp1b2, Nelfe, Dnaaf2, Sec14l1, Fxyd5, Htra2, Ctsz, Mast1, Xpot, Caly, Map2, Rpp25, Podxl, Kcnk5,
Ruvbl2, Odaph, Mtf2, Seh1l, Dpyd, Cdt1, ZNF7, Ccdc149, Maged2, Lmbrd2, Ccdc137, Il34, Rps10, Dnajc21, Etv5, Krtcap2, HLA-DQA1, Creld2, Dnah11, Irgc, Hspa9, Sox13, Ythdc1, Ticam2, Itgb2,
Stac2, Procr, Chst7, Birc2, Rnf43, Krt40, Ltap1, Slbp, Slc35f4, Tmem200b, Disp2, Dyrk3, Usp36, Bcas2, Gata5, Hspe1, Cfap20dc, Flvcr2, Spats2, Fkbp11, Cabp1, Pkp4, Homer1, Ankrd9, Hsf5,
Mnd1, Ralgps2, Pea15a, Slc4a11, Zfp598, Spmip4, Misp3, Nlrc5, Camk1d, Gprc5a, Susd4, Nufip1, Uncx, Cpne2, Hsf1, Mims1, Prrx1, Vegfb, Odf2l, Pdxp, Nefl, Cdh23, Exosc1, Qtrt1, Igf2bp2,
Tnfrsf11a, Mmd, Srfbp1, Timm10, Fhdc1, Gpn3, Acsl6, Eif3d, Pla2g12a, Megf10, Trpa1, Layn, Castor1, Mrpl30, Rabggta, Katna1, Iqcn, Npy, Ddx11, Traf1, Rundc3a, Tnfrsf12a, Pkp3, Bzw2, Fnbp4,
Mt3, Awat2, Itga2, Rsl1d1, Flt1, Nrarp, Cchcr1, Pxn, Pttg1ip2, Tspan11, Dab2, Meltf, Capstert, E2f2, Ankrd63, Zcchc10, Lin28b, Fosl1, Nefm, Polr3g, ZNF566, Ap1g2, Vma12, Rpl21, Anxa9,
Git1, Cry1, Hebp2, Bcas1, Slc14a1, Spry4, Acap1, Odf4, Ampd1, Lingo1, Apbb1ip, Rpl27a, Nfyb, Sv2a, Wipf2, Rnf227, Cbarp, Adora2a, Glt8d2, Ccnk, Hrk, Lef1, St13, Mov10, Rasgrf1,
Ccdc136, Alpi, Eif2d, Rec8, Lsm11, Cfap43, Efna5, Slc9a4, Igf2bp1, Spaca9, Sft2d1, Cbfa2t3, Exosc4, Gchfr, Lama3, Eef2kmt, Ighmbp2, Bcl2, E2f4, Igfbp3, Rpl19, Atp8a1, Slc16a2, Eif4e, Dusp6,
Arap3, Tnnt1, Ovol1, Tgif1, Plekha3, Prdm5, Bmp6, Slc35h1, Dot1l, Rps29, Dazap1, Afg2a, Adgrg2, Ubxn11, Pus7, Taf15, Vps37b, Coq5, Nphp4, L2hgdh, Myo1b, Peli2, Ifrd1, Mllt10, Synj2,
Pitpnc1, Rhebl1, Tbc1d9, Slc25a39, Nexmif, Eif3g, Pfdn2, Aldh7a1, Hs6st1, Syngr3, Neb, Haus3, Zfp335, Tpd52l1, Hivep3, Map3k2, Lrrc69, Zbtb11, Top1mt, N4bp3, Noc2l, Rps13, Ngf, Tex30, Ermp1,
Cacna1i, Snap91, Kmt5a, Fgd6, Neu4, Ca12, Scrib, Sp5, Sec61a2, Trim10, Foxg1, Qtman, Llph, Ffar4, Pcdha11, Mageh1, Eppin, Pcsk1n, Ccdc59, Abtb3, Rapgef3

Gene set: GSE217115 3 V 5 ALECTINIB MOUSE
Study: GSE217115
